Set: K562 AG-490 100NM 24H
Species: Homo sapiens
Database: Enrichr library Sciplex Drug Perturbation Signatures 2025
Set type: genes differentially expressed after treatment with a drug or compound
Resource: https://jaspar.elixir.no/

Up-regulated or higher (497):
SLC38A12, CKAP5, CRADD, HBG1, CTCFL, ZFPM1, ZBTB41, TBCE, WDFY1, FAM199X, ITGA5, LIMA1, LMAN1, BIRC6, RPS9, BUB1, CXXC5, SLC38A2, LOC112694756, YDJC, DSG2, EXTL2, UGGT1, H2AC6, RPS28,
NR6A1, AFF1, FBXO11, LCLAT1, TNIK, PDE8A, BMS1, TUBGCP4, SAP130, MFHAS1, TXNRD1, CABIN1, SMCHD1, HECTD4, ARID1A, GALNT5, RPL37A, RNASET2, DESI2, KTN1, RBM15, CEPT1, TMED2, SPIRE1, NACC1,
APPBP2, CLASP2, FANCA, BRIP1, AHI1, SAMHD1, DIAPH1, RPL11, TBC1D8, UBE2H, KPNA6, KDELR1, HBE1, HM13, TTF1, SLC30A5, MAP4, GCN1, XPO5, UBE3C, ROCK2, TUSC3, SLC35E1, ARHGAP5, BCAT1,
RRP1B, SCAF11, TRAM1, SLC25A2, PRPF40A, SATB2, SFXN1, RPL14, DBF4, POLR1D, RAD51B, PSMD14, VAPB, BUD23, FAM120B, STX8, HIPK1, LASP1, DUT, GPAT3, MTDH, PCCB, RPLP1, CAP1, RABGAP1,
CCDC47, DHCR7, STAT3, MCPH1, RBM5, LYPLA1, PPFIA1, TMBIM6, RIPK1, SRRM2, SNRNP200, TCF12, PRRC2C, SEPTIN7, IKZF1, CHCHD3, NOP58, TBCA, DYNC1H1, STAU2, PARD3, SLTM, TTL, RPL35A, PMEPA1,
TBX18, NCOR1, CDK13, TBL1XR1, PTP4A2, ATP11B, HIPK2, XPO6, RPLP0, ALKBH5, TAB2, IARS1, LDLR, NCOA2, NOP56, CHD7, YWHAE, CWC27, G3BP2, MED13L, MTHFD1L, PDIA6, EPAS1, SLC6A4, SMARCC1,
PRELID1, HMGB1, RHOBTB3, SNX6, ZSWIM6, MAN1A1, RANBP2, HSF1, PLD3, PRKDC, THAP6, CAMTA1, CYRIB, DNAJC1, SRPK2, TACC1, KDM2A, SERTAD2, BMAL2, BDP1, MYO18B, LRP10, AZIN2, MXD1, SAMD8,
UIMC1, EPN2, RHOH, POLA2, IGF2BP3, CA8, CNTRL, BACH2, SERINC1, XPR1, KIAA0232, ATP1A4, TRPS1, DOT1L, SPPL3, GSE1, RBBP6, TXNDC11, CLIP1, TMEM116, SLC31A1, RPLP2, KIF13B, CCNI, RPL19,
FANCL, EIF3E, RNF19A, SLC30A7, ZNHIT1, CRKL, PLOD3, OTUD5, MCFD2, B4GALT5, SNRPD2, ERBIN, TMUB1, GPHN, DMD, HNRNPU, RAB3GAP1, ABCA7, INTS2, PRR11, WNK1, DDX56, MRPL13, HIBCH, PTPRA,
RPL4, NLRP1, CTDSPL2, IQGAP2, SELENOI, ASCC1, RABEP1, ICAM4, WASL, BMPR1A, LIMS1, MRPS18B, XRN1, TNRC6A, GBE1, FUS, FARS2, TUBA1B, CHD4, HMGA1, AAK1, LGR4, SLC25A25, RNF145, EIF3I,
RPL15, SLC25A21, SMC4, ATP6V0E1, AKIRIN2, MKLN1, MCM4, SLC25A13, SASH1, BCL9L, NF1, JMJD1C, IARS2, KLC4, DLGAP3, RTN3, NFATC2IP, GNB1, PNPT1, USP9X, STK4, METAP2, NUP160, SYMPK, OSBPL9,
HERC1, SMIM44, NUDT3, VPS8, RPS18, PCDH9, LRRFIP2, ELAPOR2, EZR, PHIP, STK38, TMED3, GALNT6, USP39, KIAA0319L, PSME3IP1, HNRNPAB, FRMD3, ADAM10, CBX5, FTH1, MYH9, GRINA, RAB31, GDE1,
HERC2, DNAJC11, NFIA, CENPE, SIRT7, CARS1, EP400, GYPE, CNTNAP2, CELF2, LPAR5, TUBB6, CACYBP, SECISBP2, CANX, RASSF3, AGAP1, MPHOSPH9, KIF3B, PPP4R1, IGF2R, MED13, WASHC5, DMXL1, GOLPH3,
PEAK1, SLC7A1, SMARCA4, KCNQ5, STK40, PITX1, NCAPG2, ADGRE2, VPS13C, GABRG3, SP3, VMP1, PFKP, SET, PFKFB4, PAXIP1, NDUFS1, CD63, ZNF655, SLC40A1, ODR4, ATAD5, FXR1, CALR, CFAP70,
CD53, ERC2, HBG2, NUDC, GSK3A, NCAPD3, MACF1, LRRC61, POLR1A, SLK, H4C8, FER, ARID3A, SFTPA2, CLPTM1, RPS2, RPL12, MMAB, CLIP2, MAP4K3, WDR13, DNAJC8, ARHGAP24, MUSK, ACD,
FTL, ABL1, FUCA2, PCDHB16, BCR, ACER3, ELMO1, MCM3, CNKSR3, PTTG1IP, CDC42, ADAM17, TTC17, PHTF2, TGFBR3, TRIP11, IMMP2L, METTL22, TMEM273, EIF2B3, GCLC, SUB1, KAT6A, UTP4, SLC2A3,
CR1L, CCND3, LCA5L, CENPF, PTPN1, USP14, ASXL2, SLC20A1, TANK, FN1, CNST, RTN4, RING1, CEP162, LTN1, YAF2, POU6F2, MPHOSPH8, CEP128, BSG, KRT10, SLC7A11, UBR4, NAMPT, PLEC,
ATF6, NDUFB9, RPL13A, TBXAS1, PUM2, CUX1, PRDX5, TBL1X, CLIC1, MBNL2, AHCTF1, TLK1, SORT1, KCNH2, ASAH1, YWHAZ, ST3GAL2, HADHA, RBM17, MGAT5, FXYD5, BCLAF1, PIP4K2A, ZFYVE27, USP34,
JAK1, UBN1, PDE3B, MYO9B, SLC12A2, TMEM245, PSMD1, CST3, SMURF1, UBR3, ELP6, LRRC8B, STT3B, FOXP1, IPO9, YARS1, CREG1, SLC30A10, SPNS1, UBL4A, KCTD20, TMEM120B, RTF2, SORCS1, SEL1L3,
CLCN3, IMMT, YWHAG, ZC3HAV1, HINT1, TANGO6, NRXN3, CEP170, FKBP5, NPLOC4, NARS1, SLC17A5, SMARCA5, KIAA1958, NSD3, PGK1, KMT2A, ERC1, ACSL3, SSR2, ARHGAP35, RAB5A

Down-regulated or lower (500):
GRAMD1A, ZFPM2, TPD52L1, SSBP3, ZNF274, GLUL, KDM5A, GDNF, UBE4B, DHDDS, TET1, MAP4K4, TTC1, KIF18B, TTC27, ARV1, TNFAIP8, ATXN7L1, RHEB, CBFA2T2, UBE2L3, TCOF1, CEP85L, EIF4E, THAP4,
AHCYL1, CTCF, RFX3, ZNF318, AGL, EFTUD2, MYO19, GON4L, SZRD1, CDK12, NAP1L1, DYRK1A, PHYKPL, PTPN7, PPP2R5E, SNX13, PKN2, COMMD1, GRSF1, NOL10, LIN28B, HNRNPF, LAMP2, LTBP1, PMM2,
SETD5, ZNF292, ZC3H18, UBAP2L, BRAF, CTSB, FERMT3, SERBP1, TAF1D, ZNF367, CDYL, KHDC1, CNNM2, ZC3H8, CCS, BRCA1, NCKAP1, ATG13, GTF2H1, LRP12, HMGCS1, ZNF644, UBC, CYB5R4, ENOSF1,
MEIS2, FBXL4, PARD3B, SOS1, THAP12, SUPT6H, ABL2, ENO1, PSMD11, MPRIP, DNPEP, FOXN2, EXT2, SLC39A11, ALPK1, ANO10, MGME1, ISG20L2, ZNF496, ABO, GAB3, ARB2A, LRIG1, LDAH, SCARB1,
ELOVL6, PPARD, POTEF, CLSTN1, VKORC1L1, DPY19L1, STON2, NKTR, INTS9, SLC35D4, XRRA1, LNPK, PCNT, SREBF2, ATAD3A, DYNC2I1, ANP32A, SMAD3, HPRT1, ORC4, KLHL8, RBBP4, EEA1, NUP214, PRKCA,
DBN1, OSBPL3, SLC24A4, MARCHF6, ZNF592, SRBD1, CHD1, NUS1, USP25, PKP4, WDR45B, HSPA4L, HMBOX1, RPL28, EPS15, LRRFIP1, HDAC8, GOSR1, ZDHHC17, OSBPL8, NFAT5, AFG1L, CAVIN1, AKAP8, NDC80,
RAB3GAP2, R3HDM1, VDAC2, KIF24, ZCCHC10, UBA6, OGDH, RANBP10, POLE2, P4HB, SNRNP70, SLC38A9, NF2, NOL9, PIK3CB, BPTF, DDX17, MARK3, SFPQ, PHC3, FAM149B1, PSME4, SCN9A, GAPVD1, GLMN,
DTD1, MAGT1, TCF7L2, SOX5, SEC31A, TRAPPC12, PTGES2, PCCA, CCDC57, NCBP1, FAM193A, BSDC1, NOC2L, POLG2, HS2ST1, ZNF586, CHEK2, RMND1, SENP6, ZNF83, CDK8, MITF, PA2G4, SGMS1, KDM6A,
MAP3K5, KLHDC10, NFX1, ECI1, SLC35F5, PTPN2, HELZ, SND1, WDR44, RUBCN, ENSA, RUNX1, STXBP5, SEPTIN6, KIF4A, AGO3, PHTF1, SS18, TNRC6B, GOT2, GULP1, NEBL, DLG1, DENND4C, MADD,
AVL9, ANKRD17, RPL27A, PITRM1, NEK1, SELENOF, ZRANB3, ATP6V1A, PPIL2, LRBA, CNOT1, KIAA1586, MLH1, YWHAQ, ERMAP, ARHGAP11B, LSG1, BCL7A, RNASE3, CUL5, PDXDC1, SNX25, SDC3, PLCL1, POLR3G,
ANKRD16, NCOA4, RPL29, PPP6R2, PSMF1, PSEN1, XRCC5, MYADM, KDM4C, ACSM3, SMG5, KMT2E, CHKA, HIP1, VPS13B, LMNA, ATF7IP2, FDPS, STAU1, CHD9, SIPA1L1, RAP1GDS1, UBP1, SNX29, VPS13D,
UBB, USP8, SPAG9, SLC37A3, ASF1B, PPIP5K2, SNX9, GOLM2, AHNAK, WRN, THOC2, DCTN2, SON, NALF1, HSPD1, UBE2R2, PELI1, NUP93, NIPBL, H3C4, USO1, NLK, PLCD1, PIK3CA, SLC38A1,
MDN1, CBFA2T3, ANTXR2, ELOF1, TTF2, SLC25A16, FANCC, EIF2AK1, SERINC5, REV3L, DCAF1, RABEP2, SHPRH, GFOD1, PIAS1, DCAF5, ANK3, LLGL2, RARS1, UBE2E3, HSPA9, ZCCHC8, AOPEP, RAB8B, MGRN1,
PPP6R3, UBR1, MBNL1, HCFC1, RBM33, LARP4, TMEM41B, PRKAR2B, KDM5B, FAF1, TTC7B, GARRE1, ZMYND8, CCT8, ANGPT1, MYO3B, RBM6, ZDHHC9, SNX3, COASY, PTBP2, SCAMP2, BCAS3, VPS13A, ATRX,
ARL15, SETD2, CFLAR, TNPO2, OGA, SHOC2, CDC42BPA, FAM13A, DDI2, FLNA, FBXO28, SCMH1, XPO1, NRBF2, HUWE1, RC3H1, POLA1, CALN1, ETV6, INPP5B, CYTH3, UBXN4, NRIP1, PAN3, HSPG2,
MAPK1, NFIX, ARHGAP6, RPS5, ITFG1, NUP98, SUPT3H, IQGAP1, AP3B1, TTC28, FHIT, IL6ST, SAMD4A, ELOVL5, SRSF4, R3HDM2, TPX2, CHD3, SDHAF3, CCNY, PTEN, SEC23IP, ALMS1, SEMA4B, MLXIP,
RCOR1, KDM3B, NFATC3, PTPN12, PCSK6, TRAK1, ACBD3, CEP85, TOR1AIP2, EMC3, RICTOR, TNRC18, ZNF804B, ANAPC5, ECPAS, DOCK9, CMTM4, ADPGK, TAGLN2, PPP3CB, SLC30A6, WDR4, SCFD2, AGPAT5, ARL5A,
ACLY, URB1, PRKCB, FDFT1, EEF1D, ZNF175, FGF13, MICAL3, TUG1, TENT4B, ZMIZ1, CLINT1, NUSAP1, EIF4G3, ST3GAL3, ZZZ3, NDC1, NUDCD1, DDX50, BBX, STIP1, CACUL1, TNPO1, ICA1, TMEM135,
HNRNPM, CSE1L, NSD1, PACSIN2, ZNF397, KDM1A, PHACTR4, ADGRB3, KLHL22, ZNF782, SCLT1, ACTN4, KIF2A, CAPN2, UBAP2, THOC1, GFPT1, RAB10, SAMSN1, SMYD3, STRN3, BAZ2B, RABGAP1L, NCAM2, MPV17,
SCAND3, ABCC4, EXOC6, GOLGA4, PUS7, SYCP2, ZNF611, KRIT1, THRAP3, TENM1, FAM241A, WSB1, COP1, DIP2B, DYNLL1, GALK2, RAP1B, ACAP2, NDUFAF2, CREBBP, MBD5, MINDY2, TPST2, TFCP2, MORC2
